# CRCGN014_HEPG2_3H:E24

Organism: Homo sapiens
Source: Harmonizome dataset Carcinogenome Chemical Perturbation Carcinogenicity Signatures
Set type: small molecule perturbation
Association: gene-small molecule perturbation associations by differential expression of gene following small molecule perturbation
Measurement: gene expression by L1000 assay

aspirin 39.8 um perturbation at 3 h in HEPG2 (Carcinogenome)

Increased expression (31):
- CYCS (cytochrome c, somatic)
- NR1H2 (nuclear receptor subfamily 1 group H member 2)
- STIMATE (STIM activating enhancer)
- CSK (C-terminal Src kinase)
- SFTPB (surfactant protein B)
- IKZF1 (IKAROS family zinc finger 1)
- ANO1 (anoctamin 1)
- ZNF589 (zinc finger protein 589)
- RRAGA (Ras related GTP binding A)
- LCN2 (lipocalin 2)
- PLSCR3 (phospholipid scramblase 3)
- ABCC5 (ATP binding cassette subfamily C member 5)
- MAMLD1 (mastermind like domain containing 1)
- P4HTM (prolyl 4-hydroxylase, transmembrane)
- SATB1 (SATB homeobox 1)
- MEST (mesoderm specific transcript)
- SIRT3 (sirtuin 3)
- NUDT9 (nudix hydrolase 9)
- CTSL (cathepsin L)
- PNKP (polynucleotide kinase 3'-phosphatase)
- PPP1R13B (protein phosphatase 1 regulatory subunit 13B)
- PPARG (peroxisome proliferator activated receptor gamma)
- NPC2 (NPC intracellular cholesterol transporter 2)
- EVL (Enah/Vasp-like)
- HPX (hemopexin)
- NOSIP (nitric oxide synthase interacting protein)
- SNRPA (small nuclear ribonucleoprotein polypeptide A)
- ARRB2 (arrestin beta 2)
- DDX42 (DEAD-box helicase 42)
- WBP11 (WW domain binding protein 11)
- ADA2 (adenosine deaminase 2)

Decreased expression (25):
ZNF586, LDHD, CASP7, IARS2, TLCD3A, PRPF4, CDKN1B, THAP11, KDM3A, ST6GALNAC2, SNX11, PCNA, PCCB, LOC124907782, HMG20B, EIF5, GNAS, TRIB3, AZGP1, DNAJA3, CHEK1, HSPA8, BIRC2, ZNF93, ZFP30
